Organism: Homo sapiens
Source: Enrichr library RNAseq Automatic GEO Signatures Human
Set type: genes differentially expressed between conditions of a GEO RNA-seq study

Up-regulated or higher (250):
AASS, ABCA8, ABCA9, ABCC4, ABCC9, ABI3BP, ABTB1, ACSS1, ADAM33, ADAMTS1, ADAMTS14, ADAMTS5, ADAMTSL1, ADH1B, ADHFE1, ADM, ADORA2B, AHSA2P, ALDH1A3, ALDH2, ALDH3B1, ANGPT1, ANGPTL1, AOX1, APCDD1,
APOE, ARL4C, ARMCX1, ATP2B4, BAALC, C1orf21, C1RL, CALHM2, CAMK2D, CAPN5, CAPS, CCBE1, CCDC69, CD302, CDC25B, CDC42EP4, CDCA7L, CDK18, CDKN1C, CDON, CGNL1, CLDN11, CLEC3B, CLIP3, COL4A5,
COL4A6, COLEC11, COLEC12, COQ8A, CSF1, CTSF, CXCL12, CYB561A3, CYB5A, CYBRD1, DAPK1, DDB1, DENND2A, DENND5B, DIRAS3, DMXL2, DNAH2, DPP4, DRP2, DTNA, DTX4, DYNC2H1, ECHDC2, EDNRB, EHBP1,
EHMT2, ENGASE, ERMP1, EVI2A, FAM110B, FAM117A, FAM13A, FAM53B, FAXDC2, FBLN1, FGF7, FMO2, FMO3, FUT8, FYCO1, G0S2, GAS1, GATA4, GIGYF1, GNG11, GPX3, GRK5, GTF2IP4, H1-10, HAND2,
HGF, HK2, IFFO1, IFIT1, IGFBP4, IGFBP5, IGSF10, IL11RA, IL1B, INTS3, IRS1, KCND2, KCNJ8, KCNK2, KDR, KITLG, KLF9, KLHDC8B, KLHL23, LAYN, LCNL1, LIFR, LIMD1, LRP4, LRRC2,
MAN1C1, MAOA, MAP2K5, MASP1, MBP, MCOLN1, MELTF, MEST, MKNK2, MTHFR, MTMR4, MTUS1, MXD4, NABP1, NATD1, NEURL1B, NID1, NID2, NINL, NMNAT2, NPEPPS, NPR3, NR1H3, NR1H4, NR2F1,
NUMA1, ORAI3, P2RX6, PAMR1, PAPLN, PBX1, PDE1A, PDE7B, PDGFRA, PDK4, PDZRN3, PEG10, PEX6, PGPEP1, PKD1L2, PKIG, PLCXD3, PLEKHA5, PLEKHA6, PLEKHG3, PLK2, PLXNC1, PNISR, PNPLA2, PODN,
PPL, PTCH1, PTGDS, PTPRS, QPRT, QSOX1, RAB11FIP1, RAC2, RASSF4, REV3L, RIPOR3, RSRP1, RUNX1T1, SASH1, SAT2, SDK1, SEPTIN4, SERPINB9, SFRP1, SGSH, SIK2, SLC12A6, SLC1A7, SLC25A27, SLC40A1,
SLC43A3, SLC7A2, SLIT2, SMAD3, SMARCC2, SOCS2, SPRY1, STAMBPL1, STAR, STARD5, STAT6, STIM1, STOM, SYNE2, TBC1D2B, TBC1D3L, TEF, TFPI2, TGFB3, TGFBR3, THBD, THRA, TLE2, TM4SF1, TMEM100,
TMEM198B, TMEM35A, TMOD2, TNFAIP2, TNFRSF1B, TNFRSF21, TNXB, TRANK1, TSC22D4, TSPAN9, TXNIP, UBE4B, VAT1L, VCAM1, VSIR, VWCE, WFS1, YPEL3, ZFP36L2, ZFTRAF1, ZNF106, ZNF358, ZNF395, ZNF581, ZNF664

Down-regulated or lower (250):
PAWR, NPTN, CDH11, CEMIP2, PTGS1, UGDH, DPYSL3, ITGA11, STK38L, SKIL, FERMT2, PFKP, TNFSF4, GALNT10, ADO, SPHK1, ARL4A, MYL12A, SERP1, SLC7A5, CDR2, FBLN2, TES, SLC39A14, LIMK2,
ADAMTS4, XAF1, FAM177A1, TPM3, MTHFD2, FBLN5, HACD2, ZNF281, DACT1, MATN3, INHBA, ACLY, FGFRL1, BGN, IL4R, PGM3, ENC1, SQLE, LRRC59, MAP3K7CL, ODC1, SH3PXD2A, HSPA9, LIMS1, OGFOD1,
IER3, SERPINE2, PLOD2, NRBF2, P4HA1, ASNS, PCDH1, COL16A1, NT5DC2, LTBP2, ACTA2, GNPNAT1, SPSB1, ALDH1L2, ATP10A, FOXP4, TAF13, S100A11, PCDH9, P4HA2, CAP1, ATP13A3, PSAT1, TUBA1A, BHLHE40,
NEDD9, PYCR1, SEPTIN6, PALLD, SNX30, ACTB, MBNL1, CBFB, DIXDC1, MDFI, EDIL3, ATF3, MFAP2, SRPRB, CREB3L2, JPT2, MRAS, LMCD1, FNDC3B, ATP2A3, FGF2, HSPA13, ENG, PDGFC, RUSC2,
PRR5L, LOX, MAK16, SGTB, SPOCD1, SLC1A4, CDKN2B, ADAM19, JUNB, ACTN1, GARS1, PDLIM7, ANXA2, PDGFA, RSU1, TEX2, VASP, CNN1, NXPH4, RALA, TSLIG3A, AOPEP, ELN, CALM2, ITGAV,
TUBA1B, CDH2, SYT7, SAMD11, ADAM12, GOPC, MICAL2, TNFAIP6, TEAD3, SHOC2, ITGBL1, ATP8B2, NEK7, TPM1, SEPTIN11, GLIPR1, RAI14, DCBLD1, DDX21, ITGA5, TAGLN, ARPC5, CALM1, UAP1, ASS1,
CCN2, PCSK7, PODNL1, MSC, FAM20C, LIMK1, IARS1, STK17B, ARF4, ACTR3, TPM4, MTHFD1L, TSPAN2, EGR2, MSN, PRPS1, NPAS2, APCDD1L, CKAP4, CTPS1, UCHL1, DSTN, CLTCL1, KLF7, ADCY7,
SIK1, ALDH18A1, UACA, IRAK1, DUSP1, FOXP1, USP14, SPECC1, SSR3, SERPINH1, PMEPA1, FN1, SERPINE1, DLC1, VCAN, PXDC1, SEC24D, AMIGO2, FIBIN, ALDH1B1, SH3KBP1, SPOCK1, TNFRSF12A, MYLK, HSPB1,
LRRFIP1, ZSWIM4, CYCS, FSTL3, ATP13A2, ETV5, KDELR3, SEC14L2, CSRP1, SPARC, XBP1, ADGRG1, UBASH3B, FTSJ1, UNC5B, TGFBI, PTPRN, AGPS, CFL1, MRTFA, ARF6, YIPF5, GAS7, GADD45B, MAPRE1,
ACTG2, F3, NUAK1, ATOSB, MYL9, GBP1, GLIPR2, ADAMTS6, MSRB3, COMP, IGFBP7, MYADM, XYLT1, PDLIM5, PCK2, CHSY1, PDLIM3, ANKH, MCAM, MAPK6, COL15A1, SEC23A, TUBA1C, SGK1, SMAD7

Gene list: Il-11 Neutralising Nonalcoholic Steatohepatitis GSE128940 1
Study: GSE128940
